# psoriasis DOID-8893 mouse GSE27628 sample 821

Organism: Mus musculus
Source: Enrichr library Disease Perturbations from GEO
Set type: genes differentially expressed in disease samples or models against controls
Resource: http://www.ncbi.nlm.nih.gov/geo/

Up-regulated or higher (227):
Nsmce1 Akr1b8 Wnt4 Selp E2f7 Glrx Tinagl1 Prg4 Adam8 Tmem178 Gsta4 Col13a1 Ccl3 Il7r Mir100hg Il24 Col23a1 Itgax Il1b Arc Cnnm2 Tlr1 Hbegf Slc6a20a Homer3
Ifit1 Gpr35 Lst1 Slc2a1 Samhd1 2810037O22Rik Hhex Wfdc12 Guca2a Csf2rb2 LOC100503611 Krt16 Hmga2 Pitx1 Serpinb6c Slpi Ces2g Cd14 Ada Slc29a2 Lce3c Smim3 Ptges Bcl2l15 Sprr2j-ps
Ms4a7 Sprr1b S100a8 Saa3 Reg1 Cxcl5 Cpn1 Tdh Sprr2h Lce3a Aif1 Aqp3 AI043046 Dcstamp Crabp1 Pmaip1 A930026I22Rik Slfn2 Aknad1 Csta1 Spred3 Ptprz1 Fcer1a Tmem51 Socs3
Mmp11 Serpinb1a Epgn Kera Saa1 Hoxa1 Klk9 Stom Clec4d Lce3f 2310076G05Rik Ltb4r1 Ptgs2 Tmigd1 Lamb3 Ms4a4c Lce3b Prss27 Il6 Degs2 LOC100038947 Akr1d1 Uox Rbp2 Serpinb12
Pcdhb7 Gm11545 Ighg1 Sprr2a2 Gjb6 Fetub Gzmb Scgb2b27 Prl2c2 Matcap2 Moxd1 Tmprss11g Ifit3 Gsto1 Havcr2 Nptx1 Cdhr1 IL1F9 Tmem45b Sh2d5 Aldh1l2 Il1rl1 Clec4n Fgg Gsdmc
Thbd Fosl1 Ly6m Amer2 Spink12 Cxcr2 Hck Mmp10 Clec7a Sprr2i Gpr15lg Trim15 Mlkl 3110040M04Rik Gsdmc4 Wnt16 Klk12 Gm12606 Kcnk1 6720468P15Rik Il36a Cthrc1 Lilrb4a GM19865 Twf1
Defb1 Sprr2d Slc15a3 Igkv6-23 1600025M17Rik Serpinb3c Dmp1 Sprr2f Sprr2k Ighg Fgfbp1 Ccl7 Ddx3y Gpr151 Trh Chil3 Defb3 Timp1 Il33 Has3 Ldhd Dsc2 Gsdmc2 Spp1 Tph1
Cxcl2 Mmp13 Bcl3 Col7a1 Prss35 Clec5a Artn Nmu Gstm6 Tslp Areg Scg2 Tmprss11a Sting1 Antxr2 Tlr13 Tgm3 Klra17 S100a9 Cyp2b10 Serpine1 Serpinb3a Actc1 Stfa2l1 Clec4e
Dchs1 Ccl12 Rgs1 Reg3g Mdk Sprr2a1 Ccr3 Pla2g4d Tmem117 Prl8a9 Ifit2 Stfa3 Slc25a48 Il36b Ramp3 Fcgr4 Krt6b AA763521 Enah Nat8l Dynap 2310043M15Rik Hpgds Chi3l1 Serpinb1b
Abcc3 Aqp5

Down-regulated or lower (371):
Gabrp, A030005K14Rik, Marveld2, Ccdc68, Krtap5-4, Tppp, Krtap19-5, Krt85, Krtap4-2, Enpep, Adss1, Efhd1, Gpat3, Cpm, Slc6a19, Pcsk6, LOC100040601, Cd55, Ggt1, Bambi, BC016579, Vnn1, Krt86, Calcb, Cttnbp2,
Hoxc8, Bmp4, Amy1, Gprc5d, Krt32, Serpinb7, Krtap16-1, Pvalb, Tchhl1, Zic1, Asb5, Arxes1, Krt35, Atp2b4, 1110002E22Rik, Fa2h, Faah, Krt34, Efemp1, Krtap28-13, Krtap11-1, Krtap6-1, Ahsp, Gstz1, Egr2, Krtap31-1,
Mlf1, Alcam, Aldh6a1, Mup7, Cacna1s, Lnx1, Slc7a8, Hoxc13, Nkg7, Krt82, Fcna, Chpt1, Retn, Asb11, Casq1, BC026600, Bmp8a, Klhl41, Bicdl2, Pcolce2, Krtap15-1, Krtap6-5, Scrg1, Foxc1, 2900054C01Rik,
Vsig8, Cmbl, Mkrn2os, Rbp4, Adig, Myl2, Cfap57, Fcgbp, Muc15, Krtap19-4, Hephl1, Lrrc2, AU018091, Klf15, Stox1, Tesc, Dpp4, Krtap3-3, Mc2r, Ifitm6, Elovl6, Krtap7-1, Fbp1, Elovl3, A030003K21Rik,
Akr1c14, Krtap4-6, Stbd1, Lipk, Trarg1, Abhd3, Lce1m, Bbox1, Krtap17-1, Ca6, Pdk4, 5430427M07Rik, Lmod2, Crisp1, Asb12, A530053G22Rik, Corin, Cnn1, Smpx, Cldn8, Skint10, Cd209e, Retnla, Dleu2, Tfap2b,
Krtap3-2, Krtap4-13, Cmya5, Serpina3c, 2310035P21Rik, Tjp3, Elmod1, Shisa2, Krtap4-7, Ccl27al, Pla2g5, Nppc, Stra6, Krt24, Krtap4-25, Adamts20, Lmod3, Gpc2, Tceal7, Plin4, 5430421N21RIK, Dclk3, Tpd52l1, KRTAP16-6, Krt39,
Krt27, Fndc9, Lrrc75b, Calhm5, Ell3, Cox7a1, Krt23, Il1f10, 4933431E20Rik, Pkib, Krtap26-1, Trim54, Krt31, Dapl1, Far2, Calhm4, Cldn23, F2rl1, 6030422H21Rik, Krt77, Cdo1, Tlcd4, Wfdc18, Krtap5-2, Slc16a7,
Acot1, Zbtb16, Csprs, Rdh9, Rdh1, Hoxb5os, Slc7a10, Glb1l2, Mab21l4, Xkrx, St8sia6, Krt33a, B130021B11Rik, Alox12e, Dhrs7c, Nlrp10, S1pr5, Omd, Glul, Lep, Krtap4-1, Pygm, Defb4, Ly6g6d, BB144871,
Adhfe1, Krtap4-16, Krt75, Krtap6-7, Krtap2-4, Krtap19-1, Npy, Cd209b, Myh14, 1110059G02Rik, B430316J06Rik, Ampd1, Cyp2f2, Dusp2, Pak3, Dhtkd1, Glrb, Aldh1a7, Capn12, Neb, Vgll3, Krtap19-3, Gm14137, Ces4a, Gzmc,
Myh2, Rhpn2, Krtap10-4, Gprin2, Otud1, Krtap9-3, Gja3, Tmprss11f, Npr3, Prkar2b, Krt2, Hsd17b14, Hsd17b2, Ckmt2, E2f2, Phyhip, Adh6a, Lyg2, Mup2, Krtap13-22, Capn9, Adipoq, A030005L19Rik, Vit, Krt33b,
Wif1, Padi1, Mylk4, Krt73, Arg2, Lhx2, Rida, D330040H18Rik, Sbspon, 4930438A08Rik, Btc, Krtap6-2, Tcap, Pm20d1, Tmem35a, Slc15a1, Krt81, S100a3, Slc40a1, Krtap3-1, Actg2, Krtap22-2, Ccn2, Ankrd29, Cidea,
Krt72, Aldh3a1, Padi3, Creb5, Nnat, Hsf2, Sptssb, Krtap6-3, Cyp2g1, Camsap3, Slurp1, Krtap12-1, Prss53, Krtap19-9b, Cobl, Krtap13-1, LOC100048884, Ocln, Smtnl1, Snord89, A030014E15Rik, Trgv3, Scd1, Krtap5-1, Susd2,
Mybpc2, Trim2, Degs1l, Wnt2, Chac1, Il20rb, A030001D16Rik, Lce1l, Krtap1-5, 9130022E09, Krtap9-20, Anxa9, Xist, D730001G18RIK, Otop2, Actn3, Defb6, Paqr3, Pck1, 5830408B19Rik, Fxyd4, Slc39a2, Myh4, Wfdc21, Krtap5-5,
Mt4, Ifi205, Cidec, Cryba4, G0s2, Ephx2, 5031426D15Rik, Abra, Crym, Arxes2, Pla2g2e, 9530086O07Rik, Klhl29, Scgb1a1, Mcf2l, Mlxipl, Krtap9-22, Slc39a8, Spag1, Gm7544, Dkkl1, Fhod3, Sytl2, Pcp4, Slc46a2,
BB182297, Krt28, Txlnb, Acsm3, Krt26, Heph, Hp, Slco4c1, Ces1d, Krtap21-1, Myot, Efna3, Sema3d, Col4a5, Rpl3l, Padi4, Krtap9-1, Bmp2, Rassf6, Krtap14

Study: GSE27628
